Organism: Homo sapiens
Source: Harmonizome dataset Tahoe Therapeutics Tahoe 100M Perturbation Atlas
Set type: drug perturbation
Association: gene-drug perturbation associations by differential expression of gene following drug perturbation
Measurement: gene expression by RNA-seq

Increased expression (100):
- PABPC1 (poly(A) binding protein cytoplasmic 1)
- SLC2A3 (solute carrier family 2 member 3)
- GBE1 (1,4-alpha-glucan branching enzyme 1)
- GAPDH (glyceraldehyde-3-phosphate dehydrogenase)
- ACTG1 (actin gamma 1)
- LDHA (lactate dehydrogenase A)
- PCBP2 (poly(rC) binding protein 2)
- PDGFA (platelet derived growth factor subunit A)
- ENO1 (enolase 1)
- HSP90AB1 (heat shock protein 90 alpha family class B member 1)
- PGK1 (phosphoglycerate kinase 1)
- DSPP (dentin sialophosphoprotein)
- AKAP12 (A-kinase anchoring protein 12)
- TXNIP (thioredoxin interacting protein)
- HNRNPA1 (heterogeneous nuclear ribonucleoprotein A1)
- SERPINE1 (serpin family E member 1)
- P4HA1 (prolyl 4-hydroxylase subunit alpha 1)
- EEF2 (eukaryotic translation elongation factor 2)
- NPM1 (nucleophosmin 1)
- KRT8 (keratin 8)
- ITGA6 (integrin subunit alpha 6)
- KRT18 (keratin 18)
- NAV2 (neuron navigator 2)
- AKAP9 (A-kinase anchoring protein 9)
- SLC2A1 (solute carrier family 2 member 1)
- MACF1 (microtubule actin crosslinking factor 1)
- OGA (O-GlcNAcase)
- TTC3 (tetratricopeptide repeat domain 3)
- KIZ (kizuna centrosomal protein)
- ESYT2 (extended synaptotagmin 2)
- BNIP3L (BCL2 interacting protein 3 like)
- ASPH (aspartate beta-hydroxylase)
- EEF1A1 (eukaryotic translation elongation factor 1 alpha 1)
- ITPRID2 (ITPR interacting domain containing 2)
- DUSP6 (dual specificity phosphatase 6)
- AKAP13 (A-kinase anchoring protein 13)
- SYT1 (synaptotagmin 1)
- FNIP1 (folliculin interacting protein 1)
- MSN (moesin)
- GLG1 (golgi glycoprotein 1)
- N4BP2L2 (NEDD4 binding protein 2 like 2)
- ZKSCAN1 (zinc finger with KRAB and SCAN domains 1)
- EIF4B (eukaryotic translation initiation factor 4B)
- UTRN (utrophin)
- MYH9 (myosin heavy chain 9)
- ARHGEF12 (Rho guanine nucleotide exchange factor 12)
- MAN1A1 (mannosidase alpha class 1A member 1)
- USP34 (ubiquitin specific peptidase 34)
- ASAP2 (ArfGAP with SH3 domain, ankyrin repeat and PH domain 2)
- APLP2 (amyloid beta precursor like protein 2)
- SESN3 (sestrin 3)
- SDC4 (syndecan 4)
- PHLDA1 (pleckstrin homology like domain family A member 1)
- POTEF (POTE ankyrin domain family member F)
- PCCA (propionyl-CoA carboxylase subunit alpha)
- ZSWIM6 (zinc finger SWIM-type containing 6)
- SMC4 (structural maintenance of chromosomes 4)
- SPTAN1 (spectrin alpha, non-erythrocytic 1)
- DNM3 (dynamin 3)
- KMT2C (lysine methyltransferase 2C)
- ARHGAP26 (Rho GTPase activating protein 26)
- UBA6 (ubiquitin like modifier activating enzyme 6)
- KTN1 (kinectin 1)
- DCBLD2 (discoidin, CUB and LCCL domain containing 2)
- ANLN (anillin, actin binding protein)
- FOS (Fos proto-oncogene, AP-1 transcription factor subunit)
- TPM3 (tropomyosin 3)
- CANX (calnexin)
- HUWE1 (HECT, UBA and WWE domain containing E3 ubiquitin protein ligase 1)
- MT2A (metallothionein 2A)
- POLR2B (RNA polymerase II subunit B)
- TMF1 (TATA element modulatory factor 1)
- CKAP5 (cytoskeleton associated protein 5)
- SFTPA2 (surfactant protein A2)
- KDM4C (lysine demethylase 4C)
- DST (dystonin)
- SFPQ (splicing factor proline and glutamine rich)
- PCMT1 (protein-L-isoaspartate (D-aspartate) O-methyltransferase)
- ADARB1 (adenosine deaminase RNA specific B1)
- ZFP36L1 (ZFP36 like 1 zinc finger CCCH-type)
- TOP2A (DNA topoisomerase II alpha)
- ROBO1 (roundabout guidance receptor 1)
- UBC (ubiquitin C)
- MKI67 (marker of proliferation Ki-67)
- SERINC3 (serine incorporator 3)
- SLC35F5 (solute carrier family 35 member F5)
- KPNA4 (karyopherin subunit alpha 4)
- PRKAA2 (protein kinase AMP-activated catalytic subunit alpha 2)
- EEPD1 (endonuclease/exonuclease/phosphatase family domain containing 1)
- MGAT5 (alpha-1,6-mannosylglycoprotein 6-beta-N-acetylglucosaminyltransferase)
- KDM7A (lysine demethylase 7A)
- FYN (FYN proto-oncogene, Src family tyrosine kinase)
- PCMTD2 (protein-L-isoaspartate (D-aspartate) O-methyltransferase domain containing 2)
- PTEN (phosphatase and tensin homolog)
- FXR1 (FMR1 autosomal homolog 1)
- ROBO2 (roundabout guidance receptor 2)
- LRCH1 (leucine rich repeats and calponin homology domain containing 1)
- ABHD2 (abhydrolase domain containing 2, acylglycerol lipase)
- EIF4A2 (eukaryotic translation initiation factor 4A2)
- NDRG1 (N-myc downstream regulated 1)

Decreased expression (100):
- NKD1 (NKD inhibitor of Wnt signaling pathway 1)
- RPL35A (ribosomal protein L35a)
- PTMA (prothymosin alpha)
- CDH13 (cadherin 13)
- TMSB10 (thymosin beta 10)
- RPS6 (ribosomal protein S6)
- RPS24 (ribosomal protein S24)
- CDK6 (cyclin dependent kinase 6)
- RPL23 (ribosomal protein L23)
- RPLP1 (ribosomal protein lateral stalk subunit P1)
- RPS19 (ribosomal protein S19)
- ADGRL2 (adhesion G protein-coupled receptor L2)
- VCL (vinculin)
- SPATA13 (spermatogenesis associated 13)
- HMGB1 (high mobility group box 1)
- PDE4D (phosphodiesterase 4D)
- RPL37A (ribosomal protein L37a)
- CCND1 (cyclin D1)
- RPL26 (ribosomal protein L26)
- RUNX1 (RUNX family transcription factor 1)
- TAF1D (TATA-box binding protein associated factor, RNA polymerase I subunit D)
- GMDS (GDP-mannose 4,6-dehydratase)
- TNS3 (tensin 3)
- IARS1 (isoleucyl-tRNA synthetase 1)
- NCEH1 (neutral cholesterol ester hydrolase 1)
- RPS8 (ribosomal protein S8)
- HNRNPA2B1 (heterogeneous nuclear ribonucleoprotein A2/B1)
- RPL38 (ribosomal protein L38)
- RPLP2 (ribosomal protein lateral stalk subunit P2)
- RPS25 (ribosomal protein S25)
- RPL34 (ribosomal protein L34)
- TRIO (trio Rho guanine nucleotide exchange factor)
- GARS1 (glycyl-tRNA synthetase 1)
- HNRNPD (heterogeneous nuclear ribonucleoprotein D)
- RPL36A (ribosomal protein L36a)
- LPP (LIM domain containing preferred translocation partner in lipoma)
- ANKRD28 (ankyrin repeat domain 28)
- PCDH9 (protocadherin 9)
- SNTB1 (syntrophin beta 1)
- CTDSPL (CTD small phosphatase like)
- FHIT (fragile histidine triad diadenosine triphosphatase)
- RPL12 (ribosomal protein L12)
- RBM39 (RNA binding motif protein 39)
- RPS23 (ribosomal protein S23)
- S100A10 (S100 calcium binding protein A10)
- RAD51B (RAD51 paralog B)
- HNRNPU (heterogeneous nuclear ribonucleoprotein U)
- RPL35 (ribosomal protein L35)
- RPL32 (ribosomal protein L32)
- NAP1L1 (nucleosome assembly protein 1 like 1)
- DIAPH2 (diaphanous related formin 2)
- RPS29 (ribosomal protein S29)
- LRMDA (leucine rich melanocyte differentiation associated)
- RPS21 (ribosomal protein S21)
- NACA (nascent polypeptide associated complex subunit alpha)
- COBL (cordon-bleu WH2 repeat protein)
- SMURF2 (SMAD specific E3 ubiquitin protein ligase 2)
- ANXA2 (annexin A2)
- HSPA5 (heat shock protein family A (Hsp70) member 5)
- RPS12 (ribosomal protein S12)
- EIF5B (eukaryotic translation initiation factor 5B)
- RPL19 (ribosomal protein L19)
- RPL5 (ribosomal protein L5)
- RPL6 (ribosomal protein L6)
- ACTN4 (actinin alpha 4)
- NOP58 (NOP58 ribonucleoprotein)
- NOP56 (NOP56 ribonucleoprotein)
- AOPEP (aminopeptidase O (putative))
- VOPP1 (VOPP1 WW domain binding protein)
- APBB2 (amyloid beta precursor protein binding family B member 2)
- BCAS3 (BCAS3 microtubule associated cell migration factor)
- SKAP1 (src kinase associated phosphoprotein 1)
- SLC38A2 (solute carrier family 38 member 2)
- PERP (p53 apoptosis effector related to PMP22)
- AP3B1 (adaptor related protein complex 3 subunit beta 1)
- HS3ST5 (heparan sulfate-glucosamine 3-sulfotransferase 5)
- IER3 (immediate early response 3)
- GNAS (GNAS complex locus)
- POU2F1 (POU class 2 homeobox 1)
- RPL36 (ribosomal protein L36)
- MTAP (methylthioadenosine phosphorylase)
- TMEM123 (transmembrane protein 123)
- MAP4 (microtubule associated protein 4)
- RPS16 (ribosomal protein S16)
- TUBB (tubulin beta class I)
- TOP1 (DNA topoisomerase I)
- RPL9 (ribosomal protein L9)
- RPL11 (ribosomal protein L11)
- SLC7A1 (solute carrier family 7 member 1)
- ARID2 (AT-rich interaction domain 2)
- MATR3 (matrin 3)
- RPL28 (ribosomal protein L28)
- PRRC2C (proline rich coiled-coil 2C)
- TRA2A (transformer 2 alpha homolog)
- RPS27A (ribosomal protein S27a)
- MAML2 (mastermind like transcriptional coactivator 2)
- FUS (FUS DNA/RNA binding protein)
- NFE2L2 (NFE2 like bZIP transcription factor 2)
- PCSK5 (proprotein convertase subtilisin/kexin type 5)
- MSI2 (musashi RNA binding protein 2)

Gene set: Fedratinib (hydrochloride hydrate)_SW480
Fedratinib (hydrochloride hydrate) perturbation in SW480 cell line (Tahoe Therapeutics)
